Set: CPC006 NCIH2073 6H-np-001236-40.0
Species: Homo sapiens
Database: Enrichr library LINCS L1000 Chem Pert
Set type: genes differentially expressed after treatment with a drug or compound
Resource: https://clue.io/

Up-regulated or higher (33):
ESR1, EDA, CD47, RAB11FIP2, ADAP1, ATP6V1E1, AP1M2, CD164, ACTL7A, PRSS23, CRELD2, ACSF2, USP22, ITSN1, IFT122, ADCY1, FBLN2, DHRS12, FPGS, ITGB5, EPHB2, GNAI2, ATP6V0E1, ATRX, NUDT21,
NRG1, HTR3A, IREB2, CACNA1G, H3C11, TRIM13, MBNL1, AKAP9

Down-regulated or lower (82):
CAPN1, XBP1, TPD52L2, GRM2, EBF2, BACE2, AP3S2, RAC2, ARHGAP35, CCDC22, PPWD1, SUB1, ELAVL1, BLVRA, LAMB4, SGCB, GK2, CACNB1, HDC, CFLAR, ACTC1, HTATSF1, KDM4B, AOAH, ADSS2,
ACRV1, RECK, PPP1R13L, RTN3, CCDC15, HS2ST1, WWC2, AURKA, ITGB5, TMEM109, GABRQ, FMO2, CYP4A11, HAGH, IL22RA1, ARHGAP25, PGRMC1, C8orf44, DDX19A, B9D2, EN1, CHI3L1, CHD7, MAGEB2, IKBKE,
UBE3C, COASY, ZNF586, LDAH, DMTF1, HNRNPAB, CLUL1, FUBP1, MTCL1, FDFT1, AKR1B1, CALU, SMYD3, PYGL, ABCG1, DNAJC9, CORO1A, BSPRY, NOX1, AREG, CAPN10, PLA2G4A, ARHGEF18, JPT2, DRD1,
DPT, AUP1, BZW1, LYRM1, DMP1, RAI14, ABCG4
